# SDZ-205-557

Organism: Homo sapiens
Source: Enrichr library LINCS L1000 Chem Pert Consensus Sigs
Set type: genes differentially expressed after treatment with a drug or compound
Resource: https://maayanlab.cloud/sigcom-lincs/#/Download

Up-regulated or higher (245):
A2M, ABCC4, ADI1, ADO, AFP, ALDH1A3, ALDH5A1, AMOTL2, ANP32B, APOB, APOBEC3B, AQP3, AREG, ARFGAP2, ARHGAP6, ATP1A1, ATP1B3, BACH2, BPHL, BST2, BTG2, CASP2, CAVIN2, CCNB2, CCP110,
CCR7, CD38, CDH1, CDH2, CDKN1B, CENPF, CHCHD7, CHD7, CHP1, CIT, CKB, CNDP2, COL14A1, COL1A2, COL9A2, COL9A3, CPS1, CRABP1, CSRP1, CSRP2, CYP4B1, CYTIP, DCT, DEGS1, DHFR,
DHRS11, DIRAS3, DLK1, DNAJA1, DNTTIP2, DOCK10, DPYSL3, DTL, ECPAS, EFEMP1, EIF2S3, EIF4E, EIF4G2, EIF5, EIF5A, EMP2, FABP1, FBXL12, FBXO11, FBXO21, FOLR1, FZD5, G3BP1, GBP1, GPM6B,
GREB1, GSN, HAS2, HELLS, HERC6, HIC2, HLA-DQA1, HNRNPA3, HNRNPM, HOXD1, HPGD, HSD17B4, HSPH1, ID4, IFI27, IFI6, IFIT1, IFITM1, IGFBP2, IGHMBP2, IGLL1, IL6ST, IL7R, ISG15, ISG20,
ISOC1, JADE3, JCHAIN, KANK1, KIF2C, KLK11, KLK2, KLK3, KLK8, KRT14, KRT15, LAMP3, LAPTM4B, LBH, LDHB, LEF1, LGALS3BP, LMNB1, LPIN2, LRRN3, LSM5, MAOB, MAP3K4, MATN2, MBNL1,
MCL1, MEIS2, MEP1A, MEX3C, MICALL1, MME, MMP12, MSLN, MSMB, MYH11, MYOF, NASP, NAV2, NCAM1, NCOA2, NEDD9, NEFH, NETO2, NID1, NKX2-1, NR2F1, NR2F6, NR4A1, NR4A2, NR4A3,
NRIP3, OVGP1, PCP4, PDCD4, PEG10, PFDN4, PHLDA1, PLAA, PLP1, PMEL, PRAME, PRKCA, PRKD1, PRKDC, PRPF4, PTN, PTP4A2, PUF60, R3HDM4, RAD23B, RAD51C, RBM15, RBM22, RGCC, RIPK4,
RLN2, RNF138, RNF167, RPP38, RPS6KA2, RRM1, RRS1, RTN1, SARAF, SCGB1A1, SCRIB, SCUBE2, SELE, SEMA4C, SERINC5, SERPINE2, SFPQ, SFTPA2, SFTPB, SFTPC, SINHCAF, SIRT3, SLC26A3, SMC1A, SNRPE,
SORD, SORL1, SOX10, SOX17, SP110, SPARC, SPINK1, SPOCK2, STAR, STAT1, STIP1, SUSD5, SYBU, TAF15, TARP, TFAP2C, TFRC, TGFB1I1, TGFBR2, TIE1, TLE4, TM4SF1, TMEM259, TMPRSS2, TMSB15A,
TMX4, TRAPPC3, TRIM68, TUBB2A, TUBB2B, TUBB6, TXNIP, TYRP1, UBAP2, UGDH, UTP14A, WDR7, WEE1, WFDC1, WT1, YTHDF3, ZBTB10, ZC3HAV1, ZCCHC2, ZNF623

Down-regulated or lower (248):
AAMDC, ACSL1, ADAM28, ADCY9, ADIPOQ, AGR2, AKR1B10, AKR1C3, ALDH1A1, ALDH1L1, ALOX5AP, ANG, ANXA2, ANXA3, ANXA5, APOD, ASPH, ASXL2, ATP10D, ATP6V1D, ATXN1, BEX1, BHMT2, BICC1, BLNK,
BZW2, C2CD2, CA12, CA2, CADPS2, CAP2, CAPG, CAPN2, CARMIL1, CAST, CD14, CD163, CD300A, CD36, CDH11, CEACAM6, CEBPB, CES1, CFD, CHST15, CILP, CITED2, CKAP4, CLIC4, CNPY3,
COMP, COQ9, COX7A1, CPB1, CPVL, CRABP2, CRK, CSTA, CSTB, CTSK, CX3CR1, CXCL1, CXCL14, CXCL5, CXCL6, CXCL8, CYP3A5, DACT1, DCUN1D4, DDIT4, DHX40, DLG1, DMTF1, DMXL2, DNAJB9,
DSE, EDEM3, EMP3, EMX2, ENC1, ENO2, ENPP1, ERCC1, EVI2A, F13A1, F5, FAP, FBXL5, FCGR2B, FGD6, FGR, FHL1, FOLR2, FUCA1, FXYD2, G0S2, GALNT14, GALNT6, GLCE, GLIPR1,
GLRX, GNE, GPR37, GUCY1A1, HBD, HEBP2, HERPUD1, HILPDA, HOXB2, HP, HPCAL1, IDH2, IER3, IFI30, IFNGR1, IL17RB, IL1A, IRF8, ITGAM, ITGAX, ITGB2, JMJD6, KBTBD11, KCNJ8, KCNK1,
KCTD12, KCTD14, KIF3B, KRT19, LAT2, LCN2, LGALS1, LIPG, LMO2, LPIN1, LTF, LXN, LY86, LYZ, MAFB, MAP3K8, MAP7, MFAP5, MMP9, MN1, MNAT1, MS4A4A, MS4A6A, MSL1, MSRB1,
MUC5B, MXI1, MXRA7, NCF2, NELFE, NME4, NNMT, NOTCH2NLA, NOX4, NUAK1, NUPR1, PAFAH1B3, PAK1, PALLD, PDGFD, PDLIM3, PERP, PGAM1, PILRB, PLA2G15, PLAU, PLEKHA1, PLIN1, PLXNC1, POLR2I,
POR, PPP1R1A, PRDX2, PREB, PRKD3, PROCR, PROM1, PSMD2, PTK2, PXDN, QPCT, RAB11FIP2, RAB31, RARRES1, RARRES2, RASGRP1, RBM47, RBP4, REXO2, RGL2, RGS10, RHOB, RHOBTB3, RNASE6, RND3,
S100A12, S100A8, S100A9, S100P, SATB2, SAV1, SEL1L3, SELENOP, SERPINF1, SF3B5, SKAP2, SLC1A4, SLC27A3, SLC2A10, SLC38A1, SLCO4C1, SOD2, SOX9, SPINK2, STC1, STUB1, STX1A, STX3, STX7, SYNGR2,
SYT1, TBC1D16, TBC1D9, TCN1, TGFB1, TNFAIP2, TNNT1, TOM1L1, TPBG, TPD52L1, TPM4, TSPAN1, TYROBP, UAP1, UGCG, VAT1, VCAM1, VCAN, WASL, WIPI1, ZBTB38, ZKSCAN1, ZNF91
